MCF7 CUDC-907 10NM 24H
Homo sapiens, Enrichr library Sciplex Drug Perturbation Signatures 2025

Set type: genes differentially expressed after treatment with a drug or compound
Resource: https://jaspar.elixir.no/

Up-regulated or higher (500):
CYP24A1 CALM2 SGCG GREB1 ARPC2 KLHL5 ARMH1 PAWR PTPN13 SPTSSB HIPK2 PLD3 NCOA3 CHST11 ISG15 SAMD9 EMCN BLNK BRWD1 UBE2H HSH2D ERBB4 KIF13B PSME4 ETFA
SBF2 SEMA3B HACD2 NRCAM MARCHF1 MATN3 TNFRSF11B MYO1E ETHE1 ADGRG6 DRAM1 ACTG1 POMT2 IGFBP5 NOVA1 KRT19 ARID5B NF1 SPATS2 SCFD1 BASP1 JAZF1 USP11 MRTFA EIF2AK2
IKZF2 SEMA4B CYB5D2 CGN MPP2 KRIT1 CTNNA3 BBX ID3 BBS9 TRIM56 KRT8 ISG20 CLIP1 STAT1 RIPOR3 FERMT2 B4GALT1 PPP1R1C STAT5B AFF1 GPRC5A FNDC3A EGR3 CDC73
PKN1 NCAM2 SACK1B H3-3B PARP9 PALLD TMEM167A RBMS1 DSCAM SLC38A2 FOXA1 ACSL3 TPM4 SYT12 IFI6 TANC2 PHTF1 UBL3 DAAM1 TOP2A RAB6A ZSWIM6 DUSP4 ZNF217 ANXA2
DMGDH PABPC1 LGALS3 MRC2 LHFPL2 DNMT3A GBE1 COL5A1 LOC102724023 SCD NAV1 SAMD4A RNFT1 PGCKA1 PPM1E MEIS3 TIMP3 NFIA PRKCH SERPINB6 TFPI CFLAR MFSD6 TSPAN12 SMYD2
THRB SASH1 DOCK3 SCD5 PHLDB2 WWC3 PDE4D ARL15 LRMDA STOM SPTBN1 CCDC148 ABLIM1 KRT80 HIF1A TSC22D2 CAMK1D MAPK10 IGF1R KDM5B RNF213 MED15 SYT1 PERP NECAB1
PMP22 NRIP1 RIGI TGFB2 SKIC3 PXDN SEMA3E CD24 ALPK1 MAGED1 NEDD9 IRS1 FGGY RORA IL1RAPL2 ARFGEF2 SLC38A1 AREG LYPD6B NCOA7 SMURF1 ZBTB7A ANTXR1 TXNRD1 ITGAV
XKR6 LPGAT1 DST SOX4 DHRS2 LAPTM4A ITPKC RNF24 CECR2 CABLES1 RAB27B HLTF GLB1 MAP1B EGLN3 YWHAZ UTRN ITGA2 PLS1 HLA-B RIMS2 COBLL1 CRIM1 GPATCH2 SERINC5
RMND5B SP100 MGST1 CAPN8 RDX PLSCR1 CKAP4 MACO1 HSDL1 PADI3 NUBPL GALNT6 PTPRK CNN2 NR4A3 NMNAT2 SLC11A2 NBPF19 ADGRV1 CTNNA1 PRKG1 CD109 ITPRID2 CSGALNACT1 SHROOM3
PPME1 MARCKS N4BP2L2 TOM1L2 HMCN1 PAPSS2 IFIT1 ZMYND8 TMEM154 ZFP36L2 NT5C2 GLUL COL4A6 SFTPA2 ENPP1 TEX14 CROT EYA2 METAP2 FHIT SLC25A24 ACYP2 PCED1B ITGB6 CRACD
CEMIP2 SEMA3C MED13L MREG ANK3 RBM47 MGLL KMT5B DSC3 KLF6 SIK3 CCNYL1 BRWD3 FN1 APBB2 CPA6 PHACTR4 AP1G1 TRERF1 MAML2 KIAA1217 CD36 MYO1B PARP4 NFE2L2
PLOD2 PKD1L2 RIN2 CMYA5 IDS OSGIN2 IWS1 CMIP ERRFI1 AOPEP IFI27 RYBP ZKSCAN1 ERC1 KPNA7 GNGT1 ADAR ATXN1 DNMBP LIMA1 HERC4 PARP8 ATF6 SLC20A2 DENND2C
VCL INVS DIP2B FBXW2 ABCA12 INPP4B ARID1A SLC6A14 RSRP1 NHS SMIM14 SYNE2 ARHGAP21 STK38L TUBA1A DDX60 ASXL1 TMSB10 KRT81 USP25 PCDHB16 ACSS3 KYNU MARCHF10 TENM3
RNF149 N4BP3 PTMS MBNL2 TACSTD2 GDPD1 GPR173 DCAF5 TTC6 HACD3 STON2 TP63 SKIL ZMYM5 LIPH SAMD12 USP9X ERC2 ARPC1B DCLK1 OASL TMEM150C NME7 SLC25A25 RREB1
WWC2 MMAB FGD4 MAP3K13 AGBL4 NBPF14 MYH14 LURAP1L DPEP2 EXOC6B POTEF KCTD20 MPG PRICKLE2 ATRNL1 ZNF516 PPM1L ZNF75A RALGAPA2 FTH1 PARP14 MYO5A EFNA5 CA4 LRP10
NAALADL2 AP1S3 MYL12B PACS1 MORF4L2 PRDX1 ARHGAP12 ARHGEF3 TCF7L2 ABCC1 MIPOL1 ARSD ZBTB20 RERE NIBAN2 MYADM COL4A5 GCNT2 ATF7IP CLU KAZN FOXP1 ZNF704 NR4A1 RUNX1
EGR1 EPB41L1 SYT17 TPD52 EP400 RUSC2 DSG2 IL13RA1 ESYT2 LAMC1 BCAS1 NCKAP5 BMP7 PHF21A CPNE4 CRYBG1 SCMH1 NPTN RBMS2 TMEM40 FAM117B FILIP1L CCSER1 MGMT FLOT1
MAST4 TTC28 TUSC3 TANK AGR2 ABCC3 PNKD CAP1 PLEKHF2 RAB29 DIAPH2 CAV1 ZBTB10 BMERB1 S100A10 PRLR PROSER2 COL1A1 DTNB POGZ ZFP36L1 DDX60L AQP3 ACTR3 TENT2
KRT10 RNF19A PRKCSH DNAJC22 AKAP13 XIAP HLA-E TRPS1 CEP112 FGF13 SLC4A8 GRAMD1A DFFA IQGAP1 SUCO RNF223 DKK1 B4GALT5 CSRP1 LNX1 SGPP1 UGDH N4BP2 FLNA NKAIN2
PKP4 IDH2 MLLT3 EPB41L4A TRIM2 KDM1A CYTH3 MACC1 PPL SLC4A7 GAB2 OSBPL10 GLDN THADA S100A11 VMP1 BRAF NOTCH2 KLF7 HELZ2 ITGB1 OLFM2 SLC2A14 TPM1 HPS3

Down-regulated or lower (498):
SSR4, CTSD, FANCI, MAP4K3, GAPDH, NAA25, POLA1, TSC22D1, GSK3B, SEPTIN9, UVRAG, TET2, TMEM164, PRRC2C, RPLP1, SRSF10, PCSK6, EIF4G1, UBR3, GNAS, ATP1A4, RPLP0, CUX1, DLG5, PTPN1,
CSE1L, HLCS, NPDC1, RBL1, NECTIN2, PRPF8, RPS6, TUBD1, CELSR2, DNAJB6, FREM2, RALY, KMT2A, ZFAND3, TBL1X, KANSL1, DIAPH1, RAD51B, GNA12, MSI2, FDFT1, SYNCRIP, MLLT10, GPC6, PPDPF,
NELFCD, ACAP2, PSMD6, SIDT1, GIGYF2, TRAPPC9, ZHX3, SLC7A1, NUCKS1, KHDRBS1, MZT2B, MAP3K5, PPM1G, GPHN, CST3, PPP4R3A, PSMD5, TET3, KDELR1, OLA1, ELP2, NHSL1, DIP2C, CMSS1, RPL4,
RPL19, RPS2, GREB1L, CNOT6, FRS2, TMTC2, KCMF1, LONRF2, GSE1, CCDC6, CELSR1, XPO1, MAN1A2, NTN1, PTPRG, CLPTM1, PTK2, STAU1, BRIP1, SLC24A3, FAU, AHI1, BSG, SIN3A, DNA2,
CDK13, USP37, SRGAP1, APPBP2, VKORC1L1, ITPK1, BMPR1A, ZNRF3, WDHD1, AGAP1, MELK, BAZ1A, ABAT, HECTD1, IARS1, ADAMTS19, MAP3K3, PHIP, AP2M1, STC2, LMBR1, RPL23A, SUPT16H, APRT, RNGTT,
HNRNPC, PPM1D, TRIO, HSP90AA1, NCOR1, CFAP44, NPM1, RPL35, PKM, ARHGAP24, CA12, USP32, CTCF, FLNB, PA2G4, GAN, RPS17, TPI1, SP3, HECW2, CERS2, CORO1B, LRIG1, FBXO42, ANP32B,
CCND1, SCAI, KPNB1, CBX5, PATJ, PITPNC1, ZMYND11, TOP3A, SETX, APP, ITGB5, MCM9, PPP2R5E, EDF1, RHOBTB3, ZNF148, HS3ST3A1, GLG1, PCLO, SARS2, PRKCE, EVL, COP1, RPL13A, NPAS3,
XXYLT1, HELZ, MALRD1, LNPEP, SLC7A2, CUL5, FBXL17, HDGF, BRI3BP, MCM4, LCORL, SMIM44, RPS29, PPP3CA, ZBTB35, HM13, BUD23, EPHA6, SMCHD1, DLG1, CYB561, FAF1, MACROD2, ANKS1B, DAG1,
TMEM120B, DIDO1, CDYL, LARP1, SDK1, DENND1A, FOXJ3, ABCC5, ATAD2B, USP48, CNKSR3, PTPRA, NRG3, RASSF8, TBX2, SBNO1, PLCB1, AHCYL2, NUP62, CEP350, TFF1, RPS11, SYTL2, EIF3B, JARID2,
TM7SF2, NDUFAF6, SPIDR, SMYD3, BIRC6, EHMT1, ECE1, DNM2, HIBADH, NXNL2, RBFOX2, MACROD1, PDZRN3, PRKCA, CYBA, GMDS, RAD21, NUMA1, RPL15, SCAMP2, HSPB1, ZCCHC7, ASAP1, HSPD1, NR6A1,
COX8A, VPS13B, USP8, PTBP3, RMND1, SAPCD2, STRBP, MRPL13, VAV2, FCHSD2, CAPZB, MYO5C, METTL2A, BAZ1B, RAB11FIP3, RAB10, BPTF, RPL12, PARD3B, ESYT1, MARK3, CDK4, FZR1, NFX1, SERPINA3,
RNF115, FUT8, DOCK1, TRIM33, CLTC, PRKDC, SKI, CREBBP, PFN1, SELENOI, SVIL, ARHGAP35, SND1, RAD9A, RABL6, CHLSN, SLC25A2, CALR, GRN, COPE, SQLE, RPL30, LMAN2, GOLGB1, DHX15,
ARID1B, PPCDC, QSER1, SMARCA2, TAPBP, ANAPC5, DNAJC1, MED13, NCAPG2, MGAT5, MYO1D, PARD6B, TRIM24, TAF3, RPS15, RSF1, LOC112694756, ATP5F1E, SNRPB, NR2F2, PRIM2, CUL3, VPS53, DHTKD1, LMNB1,
RPL37A, RACK1, PRKAR2A, DCAF7, LARGE1, SLC25A1, HIPK1, PBX1, NSMCE2, UBTF, TNRC6B, SH3BP5, RPN1, PIK3R1, RAB30, SET, RAB1A, SFPQ, LPCAT1, CSDE1, PPP1R12A, TUFM, ARB2A, FOXO3, SLC12A2,
ARTN, FIGN, SFXN2, RPRD2, CKAP5, PBX3, TUBA1B, AGO2, PCNT, KAT6B, TNRC18, ATAD2, INTS2, RPS21, NSD2, RAD51C, HP1BP3, SIPA1L1, PRDX5, ALCAM, BRCA1, RPS19, COX4I1, BDP1, PKN2,
SRPK2, CCDC88C, DCDC2, PCBP3, RPS6KB1, CNOT4, XBP1, NHERF1, PLXDC2, ABHD2, ASH1L, SCUBE2, GFRA1, BRCA2, DNAJC5, RBM25, NHP2, NPEPPS, PPP1R13B, CAMKMT, NUP188, EEF2, ADCY1, SLF2, MTCL2,
MCCC2, ESR1, TNPO2, SLC39A6, UBE4B, CENPP, CANX, SKA2, LLGL2, ADRM1, COX6C, FANCA, MKI67, ELAPOR1, MAN2A1, HSP90AB1, ANKRD11, POLK, TMEM64, KAT6A, TMOD3, SULF2, DSPP, GPR137, MLEC,
SLC1A5, CERS6, SOS1, EEF1D, BCAS3, GATA3, TBC1D5, YWHAE, EHBP1, GTF2I, PLXNA4, ADARB1, TRIM28, FOXK2, PIEZO1, NIN, GRB2, CLSTN2, PRKAR1B, ATXN7L1, FANCC, GATAD2B, ERBIN, GNAQ, PAN3,
MAP4, ERBB3, PUS7, HNRNPUL1, FUS, RABEP1, LMX1B, LRIF1, ATOSA, ANKS1A, ZNF638, FNBP1, ABHD18, DGKH, ULK4, MRTFB, NT5C3A, WWOX, THSD4, P4HB, CACNG4, RPS3, ZRANB3, EMP2, CCNI,
ZC3HAV1, TMEM131, HEATR6, GATAD2A, PEBP1, TOP1, MACF1, PSMB5, R3HDM1, VPS72, RANBP17, COL18A1, AFF4, DHCR7, RPS18, PAPOLA, BLTP2, TRA2A, RSL1D1, FBXO11, ZER1, MIS18BP1, ZDHHC20
